GSE141093_1_v_0_dextran_mouse
Mus musculus (genes given as human orthologs), Harmonizome dataset RummaGEO Drug Perturbation Signatures

dss day 39 wt intestinal macrophage strain colon marker cd45+cd11b+ly6g ly6c mhcii+cd64+ vs dss day csf1r ep4 / intestinal macrophage strain colon marker cd45+cd11b+ly6g ly6c mhcii+cd64+ (RummaGEO, )

Study: GSE141093
Link: https://rummageo.com/term-search?q=GSE141093
Set type: drug perturbation
Association: gene-drug perturbation associations by differential expression of gene following drug perturbation
Measurement: gene expression by RNA-seq

Decreased expression (5):
- ARID1B (AT-rich interaction domain 1B)
- CSNK1E (casein kinase 1 epsilon)
- PAFAH1B2 (platelet activating factor acetylhydrolase 1b catalytic subunit 2)
- PIK3CD (phosphatidylinositol-4,5-bisphosphate 3-kinase catalytic subunit delta)
- TMEM183A (transmembrane protein 183A)
